Organism: Mus musculus
Source: Enrichr library RNAseq Automatic GEO Signatures Mouse
Set type: genes differentially expressed between conditions of a GEO RNA-seq study

Up-regulated or higher (249):
Fbxo33, Psip1, Amd1, Ctbp2, Nus1, Stard13, Dnajb4, Fbxw14, Chek1, Klhl9, Secisbp2l, Afdn, Fbxw22, Brca2, Ptpre, Tcl1b4, Kbtbd7, Cep164, Nlrp4a, Gm44133, Resf1, Slc25a15, Gm21940, Pdhx, Phf20,
Vps13a, Smn1, Cul1, Ccser2, Tcl1b5, Gtpbp10, Bcl2l10, Zfp820, Tsc22d2, Ube3a, Cnot7, Cpa1, Dusp1, Serpinb1c, Zfp957, Omt2b, Laptm4b, Pramel26, Fam13c, Mllt10, Fancc, Ddx5, Btg4, Tet3, Ccdc34,
Pakap, Dip2c, Birc3, Pttg1, Oosp1, E330034G19Rik, Tsc22d1, Aurkc, Tgfb2, Lratd2, Ccdc14, Yipf6, Fam241b, Zfp813-ps, Zfp664, Atp2c1, Ggct, Slx4ip, Dclre1a, Rlim, Gnb1, Arl6ip1, Sephs2, Mtus2, Socs6,
Itga9, Naa30, Ube2q2l, Lef1, Rfpl4, Prr32, Obox7, Fnbp4, Pabpn1l, Brwd1, Prlr, Oas1d, Tmem181b-ps, Fbxw28, Pnn, Esr1, Ttc6, Casq2, Cox6b2, Pld1, Fnip1, Hsd17b13, Mkln1, Cecr2, Lrrc40,
Esco1, Trip12, Pkd2l2, Tcl1b1, Epcam, Unc13c, Ms4a1, GM29106, Ighg2b, Rrm2b, Lmo7, Pxt1, Foxn3, Mcu, Rdx, Ctnnal1, Ptbp2, Ipo8, Kdm6a, Morf4l2, Tcl1b3, Etl4, Ncald, Hivep1, Ocrl,
Top1, Bcap31, Nlrp9a, Oog3, Fam117b, Gm15501, Dstyk, Hmgxb4, Dab2, Adam10, Fam199x, Nufip2, Wtap, Med27, Bpgm, Ifit1bl2, Insm1, Cth, Spin1, Ddhd1, Rps2-ps10, Sp110, Bmp5, Obox2, Phip,
Noct, Ctnnb1, Rcn2, Sestd1, Scml2, Mansc1, Ggta1, Nlrp9b, Patj, Dkc1, Rnf141, Hmces, Chsy1, Trim30a, Unc5c, Slc26a9, Msh6, Kpna2rt, Cry1, Ppp1r12a, Upf3b, Nipsnap2, Sclt1, Nectin3, Mapk8,
Ubash3b, Arid5b, Fbxo5, Omt2a, Nlrp4b, Tardbp, Ccdc69, Nsd1, Grm2, Sh3rf1, Scpep1, Meis2, Oosp3, Lgalsl2, Pla2g4c, Kif23, Elavl2, Ice1, Cenpa, Pard3, Trps1, C87499, Fmn2, Strn, Accsl,
Drc11, Fbxw20, Eif4g2, Unc50, Eif4a2, Tmem87b, Mapre1, A630010A05Rik, Neil3, Fhod3, Larp4b, Rgs17, Usp29, Ccdc117, Ss18, Rgs2, Mllt3, Fpgt, Armcx5, Ermp1, Cmtm8, Efr3a, Sall4, Obox1, Gdap1,
Obox5, Msl2, Slc9b1, Spire1, Sec62, Lpl, Kctd5, Ncoa4-ps, Herpud2, Ehf, Ceacam20, Gm28557, Crk, Nlrp4f, Rtraf-ps, Sycp2, Me1, Trim75, Tcl1b2, Slc7a2, Zfp616, Khdc1b, Rbm12b2, Cd55

Down-regulated or lower (250):
A430005L14Rik, Actg1, Actl6a, Acyp1, Ahsa2, AK010878, Aldh1a2, Amy1, Arhgef40, Atp1b1, Atp5mg, Atp5mj, Atp5pb, Atp6v0e2, Atrip, AU015836, Bacc1, Bnip3l, Bub1, Calm2, Ccdc62, Cct2, Cct5, Cd9, Cdpf1,
Cetn2, Cfap58, Cfl1, Chuk, Churc1, Cisd1, Cited2, Clcc1, Cnih4, Cops5, Coq7, Cox14, Cox6a1, Cox6b1, Cox6c, Cox7b, Cr1l, Csrnp2, Dennd5b, Dhdh, Disp1, Dnaja1, Dppa5a, Drap1, Dynll1,
Dynlrb1, Dynlt1f, Eapp, Ebna1bp2, Eepd1, Efcab6, Egr1, Eif1b, Eif2s3x, Elob, Elobl, Eloc, Elp3, Emg1, Eps15l1, Fabp7, Fam151a, Fbxo38, Fn1, Ftdc2, Ftl1, Galk2, Glis1, Gm10175, Gm10177,
Gm13237, Gm15500, Gm15542, GM20678, Gm29666, Gm5708, Gm8355, Golm2, Gtf2e2, H2-T23, H2bc4, Haus7, Heatr5b, Hmgb2, Hspa8, Isca1, Kif22, Kpna2, Ldhb, Dld, Leo1, Lmbrd1, Luc7l2, Mast2, Mbip,
Med26, Med7, Mix23, Mnd1, Mpv17l, Mrgbp, Mrpl22, Mrpl39, Mrpl9, Mrps31, Mrps28, Mtfr1, Mtfr1l, Mtmr14, Ncaph, Nck1, Ndel1, Ndufb3, Ndufb8, Ndufb9, Ndufc2, Ndufs2, Ndufs5, Necab2, Nedd8,
Nlrc3, Nlrp5, Nobox, Nphp1, Nploc4, Nudc, Ociad1, Pabpc1l, Padi6, Paics, Paip2, Pcbd2, Pde6d, Pebp1, Pgs1, Pik3cd, Polr1d, Polr2d, Polr2l, Ppia, Ppp2r2b, Prdx6, Prkn, Prpf8, Psma5,
Psmb1, Psmb2, Psmb7, Psmd5, Psme3ip1, Qars1, Qsox1, Ranbp1, Rbm7, Rbm8a, Rbpms2, Rcbtb2, Rep15, Rnf167, Rnf181, Rnf8, Rpl11, Rpl15-ps3, Rpl18, Rpl21, Rpl32, Rpl34, Rpl41, Rpl5, Rplp1,
Rpn2, Rps2, Rps3, Rpsa, Rpsa-ps10, Rsl24d1, Rsph3a, Rsph3b, Scamp3, Schip1, Sdhaf2, Sdhb, Sdhc, Sdhd, Sec11c, Sec23ip, Sec61g, Sem1, Septin7, Sgf29, Sh3gl1, Ska3, Slc16a1, Slc16a6, Snf8,
Snx3, Xdh, Sptan1, Ssr2, Strada, Svopl, Tapbpl, Tdp2, Tfap2e, Thoc6, Timm9, Tk1, Tm2d1, Tmbim6, Tmed10, Tmem116, Tmem14c, Tmem183a, Tmsb10, Tomm22, Tomm6, Tomm7, Trappc2b, Tsnax, Tuba1c,
Tubb2a, Tubb6, Tyw1, Ubc, Ube2a, Ube2t, Ube2v1, Ube2v2, Uba52, Uchl5, Uqcrb, Usp50, Utp4, Vac14, Vamp3, Vma22, Washc4, Ywhaq, Zfp277, Zfp433, Zfp57, Zfp592, Zmynd8, Znhit3, Zp2

Gene set: Lysine Methyltransferase Setd1B Oogenic GSE85360 1
Study: GSE85360
